Genes Down-Regulated In Friedreich Ataxia Markers In Human Blood GSE30933
Homo sapiens, Enrichr library HDSigDB Human 2021

Study: GSE30933
Set type: gene signatures collected for Huntington's disease research
Resource: https://www.hdinhd.org/

Genes (438):
ABCE1 ABHD17B ACSL4 ACTR3 ACTR6 ADO AFTPH AGPAT5 ALG5 ALPG ALPI ALPP AMY1A AMY1B AMY1C AMY2A AMY2B ANAPC16 APOL1 APOL2 APOL3 APOL4 ARID5B ARMC1 ASCC3
ASF1B ASPM ATG14 ATP2C1 AURKB BAZ1A BCL2 BCL3 BUB1 BUB1B CAPZA1 CCDC91 CCL5 CCNA2 CCNB2 CCND1 CCND2 CCNE1 CCNF CCT6A CD164 CD44 CDC20 CDC25A CDC45
CDC7 CDCA2 CDCA3 CDCA5 CDCA7 CDCA8 CDK1 CDK6 CDKN3 CDT1 CEACAM1 CEACAM5 CEACAM6 CEACAM7 CENPA CENPE CENPF CENPM CEP55 CHAF1B CHD1 CHD7 CHEK1 CISD1 CKAP2L
CKS2 CLTC CNOT8 COMMD10 COXFA4 CRABP2 CTLA4 CTNNAL1 CTPS1 CYLD CYP51A1 CYRIB CYTIP DACT1 DCAF13 DCTN4 DCTPP1 DDIAS DENND5B DENND6A DENR DHCR24 DLAT DLGAP5 DNAJC28
DOCK8 DSCC1 DTL DTX1 E2F1 EAF1 EAF2 EEF1E1 EIF1AX EIF1AY EIF1B EIF3A EIF4G1 EIF5A2 ELOVL5 ERCC6L ERGIC2 ETFDH EXO1 EXOSC3 EZH2 F5 FAM162A FANCI FARSB
FBXO2 FDFT1 FHIP2A FLI1 FOXM1 FUT8 FYTTD1 GALNT1 GBP1 GBP2 GBP3 GBP5 GFI1 GINS2 GMNN GOLT1B GPC4 GRM2 GTF3C6 GTPBP4 GZMA H2AX H4C1 H4C11 H4C12
H4C13 H4C14 H4C15 H4C16 H4C2 H4C3 H4C4 H4C5 H4C6 H4C8 H4C9 HACD2 HACD4 HAT1 HBB HBD HDAC4 HECA HIPK2 HIVEP2 HJURP HMMR HOPX HPDL HSD17B7
HSPA4 HSPH1 IBTK IER3IP1 IFT25 IL17RB IL18R1 IL2RA IL2RB IMMT IMPA1 INTS2 IRF4 ITGB1BP1 ITM2A JCHAIN KDM3A KHDRBS1 KIF11 KIF14 KIF15 KIF20A KIF2C KPNA2 KPNA3
KPNB1 LAPTM4B LCLAT1 LDHA LDLR LIF LMNB1 LMOD3 LRRFIP1 LSM1 LSM5 MAGT1 MAK16 MAL MBNL1 MCM10 MCM2 MCM4 MCM8 MCOLN2 MCTS1 MED12 MED23 MELK MEOX1
MEX3C MFSD11 MIMS2 MINDY1 MINPP1 MIX23 MRPL11 MSH6 MSMO1 MSTO1 MTMR4 MTMR6 MYB MYCBP2 NAB1 NAP1L1 NCAPG NCOR2 NDFIP2 NDUFAB1 NDUFB9 NEK1 NETO2 NFIX NIN
NIPA1 NIPBL NME1-NME2 NME2 NME2P1 NOP58 NUDCD2 NUSAP1 NXT2 OCIAD2 OFD1 OPTN ORC1 OSBPL8 PABIR2 PAICS PARP14 PARPBP PATJ PBK PBLD PCLAF PCNA PELP1 PHIP
PHTF2 PIK3C3 PIM1 PIM2 PJA2 PKMYT1 PLK1 PNO1 POC1B POGLUT3 POLE3 POLQ PPP1CC PPP1R12A PPP2R2B PPP4R3B PRC1 PRDM8 PRG4 PRKRA PSAT1 PSG1 PSG3 PSG4 PSG6
PSG7 PSG8 PSG9 PSIP1 PSME2 PSMG1 PTGER4 PTGES3 PTMA PTPN7 PTTG1 PTTG2 PTTG3P PUS7 PYCR1 RAB33B RAD54L RAP1B RAP1BL RASGRP1 RBM34 RBM7 RCC1 RCN1 RECQL
RELB RNASEH2B RNF213 RPL14 RPL27A RPLP1 RPS23 RRM1 RRN3 RRN3P2 RSL24D1 SACM1L SAPCD2 SBDS SCYL2 SCYL3 SEC11C SEPTIN11 SEPTIN2 SEPTIN7 SERINC3 SETBP1 SFPQ SFXN1 SKA1
SLAIN1 SLAMF1 SLC1A5 SLC25A46 SLC25A51 SLC25A52 SLC27A2 SLC39A8 SLC5A8 SLC7A1 SLK SMIM12 SMNDC1 SNAP23 SNX16 SP3 SPAG5 SPC25 SPIN4 ST8SIA1 STAMBPL1 STARD3NL STAT1 STIL STIP1
STK39 STRAP SUB1 SUMO3 SUZ12 SYNE2 TAF15 TAP2 TARS1 TCP1 TDRD1 TENT5C TEX30 TK1 TLR1 TMEM167A TMEM200A TMEM236 TMT1A TNFRSF17 TOMM20 TOP2A TOPBP1 TPR TPX2
TRAPPC10 TRIM56 TRIP13 TRIT1 TRMT10C TRNT1 TROAP TRRAP TSLIG3A TSPAN5 TTK TUBA4A TXNDC9 TYMS UAP1 UBA6 UBE2C UBE2T UBQLN2 UGDH UGP2 UHRF1 UQCRH UQCRHL USP13
USP14 USP49 UTP3 VCF1 VPS50 WSB2 YES1 YIPF5 YRDC ZBTB2 ZBTB44 ZNF644 ZNF791
